Gene set: Interruption Hepatic-Α-Islet L-Glutamine Stimulates GSE89035 1
Species: Mus musculus
Database: Enrichr library RNAseq Automatic GEO Signatures Mouse
Study: GSE89035
Set type: genes differentially expressed between conditions of a GEO RNA-seq study

Up-regulated or higher (250):
Aass, Abat, Abcb4, Abhd2, Abtb2, Acaa1b, Acadl, Acadm, Acmsd, Aco2, Acot1, Acot8, Acsf3, Adissp, Adtrp, Agpat2, Agt, Agxt, Aldh1b1, Antxr2, Apoa4, Apoc4, Apof, Apon, Arf4,
Por, Arg1, Arhgap26, Arrdc4, As3mt, Asl, Aspdh, Ass1, Atf5, Atl2, Baiap2l1, BC024139, Bhmt1b, Borcs7, Brap, Caprin1, Cbs, Ccar1, Cd207, Cdc42ep5, Cend1, Chchd2, Chic1, Cideb, Cisd3,
Clic5, Clmp, Cmbl, Cog4, Cog8, Cpt1a, Cpt2, Crat, Creb3, Ctcfl, Cth, Cyp17a1, Cyp4a10, Cyp4a14, Cyp4a31, Cyp4a32, Ddc, Ddt, Degs1, Dgat1, Dgka, Dio1, Dlst, Dph1, E030018B13Rik,
Ece2, Ehhadh, Elovl2, Elovl3, Elovl5, Entpd8, Epha5, Ephx2, Esrrb, Esrrg, Etfb, Etfrf1, Fads2, Fam187b, Fam20a, Fbp1, Fh1, Fpgs, Fuom, Gcgr, Gfod2, Gm13194, Gm15459, Gm28040, Gm38392,
Gm5424, Gm9797, Gm9800, Gnmt, Gnpda1, Golt1a, Got1, Gpat4, Gramd1c, Grn, Grpel1, Grtp1, Gstk1, Gstm2, Gstm7, Gtpbp3, H2-Q10, H2-Q7, Hadhb, Hgd, Hhipl2, Higd1a, Hp, Hpd, Hsp90b1,
Hyal2, Il1rn, Immt, Irf3, Irf9, Isoc2a, Khdrbs3, Klhdc3, Kynu, Ldha, Lgals9, Lhpp, Litaf, Llgl2, Lmo4, Lmod3, Lsm1, Macir, Mat1a, Mcrip2, Mdh1, Mdh2, Med28, Mfsd2a, Mgat1,
Mrap, Mtnr1a, Myd88, Ndufv2, Nelfe, Nipal1, Nnmt, Nrg4, Nsmf, Nt5e, Nudc, Oat, Ocstamp, Oplah, P4hb, P4htm, Pck1, Pex16, Pfkfb1, Pglyrp2, Pgm3, Pick1, Plbd1, Plin2, Plin5,
Pou3f3, Ppa1, Pqbp1, Prdx3, Prelid2, Prkar1a, Proser2, Prpsap1, Prrc1, Prxl2a, Psmc1, Psmd13, Psmd9, Pxmp2, Qdpr, Rab2a, Rabl3, Rbm8a, Rdh16, Rgs14, Rhbg, Rnd1, Robo1, Rrp36, Rtf2,
Rundc3a, Samm50, Sdsl, Sh3gl2, Skida1, Slc11a2, Slc13a2, Slc22a5, Slc25a20, Slc25a22, Slc25a39, Slc25a45, Smyd1, Sorbs3, Sphk2, Srcin1, Sucla2, Sult1a1, Sult5a1, Suox, Susd4, Tchh, Tfrc, Timm17b, Tle1,
Tmed5, Tmem120a, Tmem135, Tmem243, Tmem63a, Tmem82, Tmprss2, Tnfaip8l1, Tob1, Tor1a, Tor3a, Tpi1, Traf4, Treh, Tspan31, Tsr3, Tst, Ubb-ps, Ube2u, Ubl7, Ugt1a9, Vamp8, Vwa3b, Zap70, Zbtb7b

Down-regulated or lower (249):
Ephb6, Epb41l1, Smoc1, Cnmd, Zfp810, Atp7b, Slc35f1, Swap70, Mrgpre, Cyfip2, Anks6, Sgce, Tes, Resf1, Gsta4, Gsta1, Gvin2, Tmsb15l, Gypc, Unc13b, Slc7a7, Niban2, Slc16a12, Slc9a6, Ro60,
Tnfaip8l3, Col27a1, Ppp1r3e, Tnfsf12, Btbd8, Adamts7, Bid, Lss, Cpne8, Zfp608, Cd209f, Cd63, Galc, Fabp5, Pcsk9, Cav2, Krtcap3, Kbtbd11, Rassf6, Rhoq, Rufy4, Sorl1, Fnbp1, Echdc1, Tkt,
Mab21l3, Plcl1, Rab11fip5, Asah1, Aph1b, Adgrg2, Pklr, Dnajc10, Zfp982, Ihh, Snx10, Pgm2l1, Glg1, Wdr19, Dipk2a, Renbp, Scai, Sult1c2, Vtcn1, Smim22, Tiparp, Serpina7, Gpr157, Itih5, Ugt1a6a,
Aacs, Aldh3b1, Prg4, Mospd2, Dcaf7, Cbr3, Tspan17, Sema4a, Sh3bgrl2, Arhgap10, Slc8a3, Amd2, Gck, Hsd17b6, Ces2a, Nxn, Id4, Dennd11, Ccl24, Intu, Herc3, Gpr12, Ism2, Plbd2, Cpne2,
Ak4, Hnmt, Prrc2b, Gm8941, Abcb1a, Cnnm2, Cxcl1, Psat1, Gbe1, Cpt1b, Cfh, Pdzk1ip1, Itpripl1, Zfp704, C1ra, Map4, Olfml1, Lrp2bp, Tnfrsf19, Ces2g, Maoa, Pkd1, Pkhd1, Mvb12b, Eif2ak4,
Asph, Rec8, Sptb, Mgst3, Atm, Fgd1, Rab3d, Poglut3, Azin2, Gm10647, Nrp2, Setd7, Ankrd55, Ptges, Dlg5, Wnk4, Mfsd6, Tmem18, Smad9, Kctd7, Clcn7, Osbpl3, Ikzf2, Sort1, Lrch1,
Fdps, Osbpl5, Snx30, Zfp984, Abcc12, Ctbs, Golm2, Slc17a2, Ugt1a6b, Tbc1d9b, Igsf1, Rere, H2-T10, Aox1, Gsta2, Cyp2d41-ps, Coro7, Galns, Hcn3, Rufy3, Crtap, Pcp4l1, C1s1, Pcsk6, Ehbp1l1,
Hmgcr, Golm1, Gmds, Lamc1, Insig1, Cyp2c70, Agl, Anxa4, Slc40a1, Nox4, Peg10, Siae, Plxna2, Porcn, Nampt, Cav1, Col3a1, Map3k20, Mast4, Cd209g, Eps8l3, Igf2bp2, Commd10, Ttbk1, Mme,
Plekhg5, Espn, Abcc3, Mpdz, Fam117a, Ttl, Lin7a, Phlpp2, Pbx4, Mapre2, Ttyh3, Meig1, Zdhhc2, Syne3, Eda2r, Papss1, Zfp938, Adgrv1, Hspa2, Cxcr4, Wdsub1, Gnptab, Abcc4, Gsta5, Cln6,
Asah2, Ptp4a3, 2610021A01Rik, Notch2, Gse1, Gga3, Lbh, Cyp2c55, Abca8a, Pip5k1c, Syne4, Wee1, Gal3st1, Xirp1, Igsf8, Fam149a, Ccdc158, Ly75, Mst1r, Slc38a7, Synj2, Sugct, Crybg2, Ctsc
